# Celecoxib Rofecoxib Chronically Aorta GSE95802 2

Organism: Mus musculus
Source: Enrichr library RNAseq Automatic GEO Signatures Mouse
Set type: genes differentially expressed between conditions of a GEO RNA-seq study

Up-regulated or higher (250):
Tk1, Phyhd1, Mss51, Clcnkb, Cav3, Pkn3, Fxyd7, Chrm2, Tspan9, Baiap2l2, Mcam, Nrm, Slc45a3, Sypl2, Tardbp, Carmil2, Ankrd23, Pdlim7, Rerg, Wfikkn1, Pasd1, 2010001K21Rik, Ccn3, Prkcg, Fbxl22,
Anapc16, Stx5a, Vstm4, Ttyh3, Septin5, Plekha7, Aldh1a2, Dlx2, Dqx1, Tmc4, Gm10401, Gm16485, Cnih2, Rexo2, Ppp1r12c, Clk3, Irak2, Arhgef25, Shisa9, Hacd1, Trpv4, Tincr, Kif27, Hhatl, Ogdhl,
Sphk1, Dgkk, Ctxn1, Gadd45g, Aoc2, Spmip6, Tstd1, Eya2, Ddit4, Amt, Acrbp, Csdc2, Atosb, Eva1a, Xbp1, A3galt2, Stx3, Eef2k, Gtf2ird2, Adra1b, Rab3a, Galnt15, Lgals3, Septin8, Mab21l2,
Actn4, Gm6305, Tmem63a, Adcy1, Npff, Il11ra3, Myo7b, Bcl2l1, Myom1, Itga5, Irf2bp2, Slc39a13, Tpm2, Grap, Prodh, Csrp1, Fhl3, Tmem214, Eva1c, Arhgef39, Tent5b, Col11a2, Ryr2, Fam107a, Slc41a3,
Vwa3a, Ager, Mdfic2, P2ry14, Gm6030, Nt5dc2, Pdzd7, Tbc1d10a, Pde4a, Fgfr3, Zc3h7a, Ly6g5b, Tead2, Gm6939, Mroh7, Casz1, Tbx6, Smarcd3, Mt2, Map3k6, Spef1, Ppp1r14a, Hspa5, Nkd2, Cnn1,
Nfkbia, Tpm4, Abracl, Slc27a3, Crybb3, Manf, Lgals4, Agap1, Slc23a3, Mthfd2, Strn4, Il11ra2, Ccdc107, Fst, Ebf4, Pgf, Haus3, Ca9, Sh3gl1, Nutf2, Stc2, Fundc2b, Mapk12, Niban3, Fstl3,
Tmod1, Syvn1, Kctd10, Tns2, Slc17a9, Coro1c, Cux2, P2rx5, Leng8, Mall, Lsr, Mamdc4, Plpp1, Cyp27b1, Tmem240, Ppme1, Rbm38, Ppp1r18, Snta1, Tgm2, Crlf1, Actg2, Rbpms, Arrdc2, Crybg3,
Doc2a, Osmr, Psd, Tnn, Hypk, Pnn, AC152063.15, Entpd8, Pak3, Pcbp4, Prmt2ip, Msantd1, Acvr1b, Fam186b, Gm4332, Prss12, Ralb, Crtc2, Sult1a1, Apoc4, Stac3, Grem1, Lpin3, Myh9, Rho,
Aox3, Pim3, Gga2, Wdr97, Xylb, Anxa3, Camkk1, Pear1, Nog, Slc22a13b, Eqtn, Npc1l1, Ntm, Arl8a, Hspb7, Rmnd1, Slc25a27, Tmem63c, Slc7a3, Tpm1, Maz, Trnp1, Chrnb1, Maff, Plekho1,
Tsc22d4, Phf23, Zfc3h1, Coro6, Il17b, Hif3a, Pianp, Dlx6, Mtcl1, Tfap2b, Tinagl1, Efhd2, Rhbdl1, Ift43, Gm16253, Spock2, Cyb561, Mxd4, Ilk, Neb, Cfp, Dtx1, Acta2, Peli2, Git1

Down-regulated or lower (250):
Dhrs9, Tgoln1, Elp4, Abhd10, Mcm2, Scrn3, C1qtnf1, Tmco1, Sox4, Lrrcc1, Parpbp, Emilin3, Gkn3, Tnfrsf11b, Grb14, Acyp1, Ptprm, Dchs2, Srxn1, Mcm5, Nqo1, Lonp2, Gpsm2, Il1b, Col22a1,
Lrig1, Slc15a3, Tex2, Lzic, Cyp51, Ncapd2, Ddo, Tmem97, Evc, Heatr3, Ptafr, Ipp, Mup10, Lyplal1, Trim58, Smarcc2, Otud6b, Rnf149, Cracr2a, Pcdhgb2, Myh10, Gstm4, Map7d3, Hspa1a, Thap12,
Oard1, Pramel13, Gm6863, Rrm1, 2310033P09Rik, Plgrkt, Tyw2, Fech, Alkbh3, Thada, Wdr6, Lactb2, Prpf8, Me2, Prps2, Cryz, A930033H14Rik, Grtp1, Ccdc33, Tgfbr3, Pdzrn4, Nrep, Lrrc17, Arhgef3, Gusb,
Tmem18, Pi4ka, Slc10a3, G3bp2, Ccr10, Gclm, Rcbtb2, B4galnt3, Dkk3, GM10800, Zfp365, Phkb, Sema3a, Gab1, Zfp696, Ift70b, Angptl2, Gchfr, Gm7609, Macroh2a2, Pipox, Trappc12, Xpr1, Gstt1, Tbc1d30,
Pf4, Unc13c, Khdrbs1, D3Ertd751e, Armcx6, Glce, Galk2, Bltp2, Mppe1, GM10719, Lrch4, Prpsap2, Nrp1, Wnt5a, Thnsl2, Kcns3, Ak1, Abhd3, Spryd7, Cd99l2, Mr1, Mthfd1, Abtb3, Ccdc85a, Rhoq,
Ttc38, Smarca2, Ctr9, Haus1, Tbc1d5, Naaa, Nek4, Sgsh, Pxylp1, Lrriq3, Copg2, Zc3h14, Gpr155, Adcy7, Eme1, Pcyox1, Plcb1, Gtf2e1, Kctd12, Dync2h1, Ncam1, Pcdhb14, GM21958, Def8, Fam20b,
Gm14403, Mblac2, Zbtb8os, Mreg, Fgf16, Pcdh18, Tasp1, Sfrp4, Hmgn2, Gm21985, Prkdc, Myom3, Gmnc, Zfp36l1, Cd226, Syt15, Igfbp5, Lcp1, Cog7, Hacl1, Fut8, F3, Zfp60, Mmut, Txndc16,
Pecr, Zfp458, Wwox, Map2k6, Usp8, Cimap1c, Zbtb9, Irak4, D2hgdh, Dglucy, Unc5c, Atp1a2, Siae, Stk26, Hus1, Fibin, Cgnl1, Casp3, C1rl, Rpe, Gm19680, Pard3, Suv39h2, Tmtc4, Aknad1,
Trmt2b, Nt5dc1, Lrrc55, Gldn, Adamtsl3, Bhlhb9, Pspc1, Srd5a3, Ttc22, Ubxn2a, Rida, Cfap184, Gapdhrt, Entpd4, Slc30a1, Acadsb, Esr1, Cd200, Gstm7, Selenbp1, Ccng1, Wdr36, Tent5c, Lcor, Cryl1,
Nhlrc3, Elmod2, Xylt1, Gid4, H4c9, Nr3c2, Fuca2, Nudt18, Aox1, Rfesd, Snapin, Lrba, Nqo2, Klf12, Cxcl12, Dnajc12, Acsl3, Hmgn2-ps, Ppargc1a, Mtmr9, Trp53tg5, Krcc1, Trp53inp2, Ano3, Pcdhb13

Study: GSE95802
